# CPC009 HCC515 6H-BRD-K77547920-10.0

Organism: Homo sapiens
Source: Enrichr library LINCS L1000 Chem Pert
Set type: genes differentially expressed after treatment with a drug or compound
Resource: https://clue.io/

Up-regulated or higher (92):
AAK1, AASS, AKR1B1, ALDH3A2, ALDOB, ALPG, AMZ2, ANKRA2, APEH, APOE, ASRGL1, B3GALT1, BNC2, BSPRY, CA12, CAPZA2, CCKAR, CCL25, CDHR1, CENPC, CEP97, CHAF1B, CLDN7, CLN3, CLN5,
CNGB3, COL11A2, COPZ2, CRBN, CREB1, CRTC3, CRY2, CYLD, DICER1, DNASE1L1, DNTTIP2, DOCK6, DTL, DVL1, EIF4B, EML3, ERGIC3, ERLIN1, ESR1, FAM149B1, FLT1, FNBP1, FOXC2, GAPDH, GAS2,
GJB3, GMCL1, GOLGB1, HADHA, HEBP1, HFE, HLF, HLTF, HOMER2, HSP90B1, HSPH1, IGHM, IRS4, ITGA2B, KCNMA1, KHSRP, KLHL21, LOXL1, LYRM1, MELK, NPBWR2, NQO2, NREP, PHGDH, PHKB,
PLXNA1, POLD4, POLG2, PTK2B, RFPL2, RITA1, RPL18, SLC3A2, SMC1A, SSTR3, SYNGR3, TBC1D1, TMEM258, UBE3B, UTP14A, ZNF329, ZNF586

Down-regulated or lower (68):
ULK2 NRSN2 ALOX5AP HCN2 ASS1 DIDO1 EHMT1 CD6 LSM14A DUSP7 SPAG7 JAG2 ALPL CHRNG EYA2 KLHL22 ZNF862 CGREF1 ARID3B COPS8 CHN2 KLHL23 AP3S2 COPS7B CEP135
DTNB PCM1 CALU BAD ADRB3 BTF3P11 ATP5PD DYRK1B ASF1B NRTN UCP3 GJD2 PTPRC CDC42BPA CCDC40 ADGRE5 CLPP DCP1A CD3E COCH DENR CLN3 CACNB1 GPR137 BNIP3
CCL5 CH25H TBC1D16 GABBR2 XBP1 TP53BP1 ATP2B1 BBS10 ALDH7A1 DDR2 CCDC33 BCKDHB ADAMTS7 NRF1 BRD4 CCND2 MFSD1 BBS7
